# BRD-K64800655_PHA-793887_A549_24_h_1.11_um

Organism: Homo sapiens
Source: Harmonizome dataset LINCS L1000 CMAP Signatures of Differentially Expressed Genes for Small Molecules
Set type: small molecule perturbation
Association: gene-small molecule associations by differential expression of gene following small molecule perturbation
Measurement: gene expression by L1000 assay

Increased expression (76):
PRAME, SLCO4A1, KRT16, S100A9, CSRP1, SERPINB5, COL4A1, VAMP3, SERPINE2, EXT1, H2BC5, TNFRSF10B, CDC42EP3, MAOB, H1-2, S100A2, SERPINA3, PI3, H2BC7, TSPAN13, H2BC12L, PECAM1, MECOM, H2AC6, SLC38A1,
KRT19, VNN1, ABCC5, CCN2, IFI27, PALLD, KRT6B, OLFM4, TIMP3, IL13RA2, ITGA6, HSPA1A, CAPN2, BTBD3, MMP7, F2RL1, S100A7, GLIPR1, CD24, KLHL21, FABP4, GABRP, CAVIN1, EPHA2, SPINK2,
TFAP2A, FKBP14, PDXK, CD55, KRT18, GPRC5A, LMO2, JAG1, GSTM3, ABLIM1, H2BC6, PVALB, PROM1, KRT17, TPD52, LAMC2, NELL2, H2BC12, DUOX2, EMP1, PAPSS1, FHL2, SYNGR1, IGF1R, 1060P11.3,
CTSE

Decreased expression (44):
SORL1, CREB3L1, H4C3, PTN, GSTZ1, DIPK1A, NIBAN1, TFF3, RARRES1, SERPINF1, CPM, NLRP2, MME, FGFR3, C1QB, LGR5, HSPA8, CXCL12, INSIG1, C7, IL1R1, TIAM1, DDX3Y, AKR1C2, AKR1C1,
SLC4A4, NOP53, DDIT4, STC2, HCAR3, HLA-DQA1, FGB, PCK2, ABCC3, RELN, BPHL, C5, CP, C1R, GRB14, FOLR1, PTGS2, AQP3, ENPP2
